Organism: Homo sapiens
Source: CM4AI KOLF21J CRISPRi Gene Perturbation Atlas, Harmonizome

Up-regulated genes (245):
OTUD6A, CPEB4, GNAT3, TLR4, ZNF227, ALDH1L1, DNMT3L, TMEM109, TBXT, MEIS2, PCNX3, CLCNKB, C1orf210, ASAH2, SPINK14, TAF9B, SOSTDC1, CD34, MARVELD1, TDO2, LURAP1L, C1orf53, WFDC13, FPR2, TERB1,
GOLGA8T, LRRC32, RACK1, LTBP2, GPD1, MMP20, EMC7, STX16, FLACC1, HPR, KLK3, FAM220A, DMP1, SLC17A6, ABCC9, MCFD2, TINF2, APOBEC4, GOLGA8R, MMP1, RERGL, EMC2, HYCC1, PNLIPRP3, SMYD1,
H1-6, CACNG2, OR2AG2, POMC, GOLGA6L7, MUC5B, NPIPA7, TBC1D10C, MAGEB2, FZD1, TMEM86A, ACRBP, CAPN9, GMNC, SNX31, CALCA, NICOL1, CRHBP, MTM1, ZEB1, GHRH, HLA-G, NPIPB8, SCNN1G, ACER2,
RMND5A, DLX1, KLK4, BTK, TRPM5, LAMB1, CASP7, PRKCZ, GAD2, PDZRN4, NRN1, TMEM235, CHP1, CLEC4D, AQP4, RPL31, DEFB131B, TRIM55, CRH, PTH2, CYB5R2, CLCNKA, VN1R1, NR4A3, CNTN6,
FIMP1, MSLN, LRRD1, C6orf118, CCDC38, PLXDC1, PGLS, LEF1, MEIS1, S100A1, SPMIP10, WDR64, SLC7A4, HMOX1, PCDHB11, TMSB4X, MECR, DAD1, CYS1, MYF5, KCNMB1, SASH3, CST2, CD69, DRD2,
COL17A1, LGALS2, H3C13, LPA, TEX12, PCDHB8, COL22A1, MAP2K3, SPEGNB, NR1I2, ACTA2, ASPA, CRIP1, IDH3A, SCN9A, SCGN, IRF8, MYRFL, HCST, CCDC195, JHY, TMEM176A, SAC3D1, ERVW-1, VAC14,
PSTPIP1, C20orf204, PTK6, ZNF18, FCRL5, TMEM263, CRYGS, ZNHIT2, CLN8, MFSD12, PTPN22, PCDHAC1, ANGPTL8, CDH7, HLA-DQA1, CRISPLD1, ZNF516, GABRB1, FAM3A, AGXT2, ALX4, MRPS22, AZU1, MTX1, NRGN,
RIMBP2, OR52N5, CA9, SLC32A1, ACP2, CFDP1, TNFRSF9, ASB9, TACSTD2, RASA4B, MCHR1, MYOT, CDKN1C, SUPT6H, SYT9, EFCAB8, RTP4, ACTL6B, MAPK11, GLIPR1L2, ELMO2, NOG, KCNV1, POLR2A, DCT,
TREM1, RTN4RL1, BRIX1, GATA3, F5, MAP3K7CL, NGB, SLC17A8, GALR3, FRK, GOLGA6A, TMEM132D, DNAH6, POF1B, CORO7, DMAP1, EPCIP, TGM7, RAB42, DMRTC1B, VTCN1, MTMR11, ACTL7A, PPP1R14D, TTC36,
FERMT1, LRRC55, TEX11, CPA5, SEMA7A, NCCRP1, H3-7, MAGEB16, RNASE6, RANBP3L, PAQR6, SPOCD1, CHRNB4, C9, DAW1, KCNK3, CSTL1, IRX1, POU2F3, BTLA

Silenced gene: WDR83
